Set: Β-Catenin Foxp2 Binding Sites GSE138938 2
Species: Homo sapiens
Database: Enrichr library RNAseq Automatic GEO Signatures Human
Study: GSE138938
Set type: genes differentially expressed between conditions of a GEO RNA-seq study

Up-regulated or higher (250):
ABCB1, ABL2, AC009299.4, ADNP2, ADPRHL1, AEN, AKAP12, ANTXR2, AP5Z1, ARC, ARG2, ASAP1, ATF3, ATG101, ATOSB, ATP6V0B, ATP6V1D, AUP1, BCCIP, BDH1, BMS1, BRIX1, BYSL, CAPN2, CARS1,
CCDC86, CD44, CD82, CH507-9B2.5, CLUH, CORO2B, CPEB4, CSRNP1, CYLD, DAGLB, DCAF13, DCLK1, DDIT3, DDX21, DHX37, DNAH17, DNAJC2, DNMBP, DNTTIP2, DOCK4, DPH2, DRC9, DUSP5, EAF1, EBNA1BP2,
EGR1, EHD1, EIF2S1, EIF3B, EIF3J, EIF4A3, EIF5, EPHA2, ERN1, ESF1, ETF1, FKBP15, FLNC, FOSL1, FOXP2, FTSJ3, GADD45A, GARS1, GDPD5, GEM, GFPT2, GLRX3, GPATCH11, GPATCH4, GRWD1,
GSPT1, GTF2H1, GTPBP4, H2BC11, HBEGF, HK1, HK2, HMGCS1, HMOX1, HMOX2, HSPA9, HSPD1, IL11, IL6R, IMP4, IPO4, ITGA2, ITPRIP, JMJD6, KIF1A, KLF10, KLHL18, KLHL21, KPNA4, LAMB3,
LAYN, LCP1, LETM2, LGALS8, LIMA1, LRRC59, LRRC8E, LYAR, MAFF, MAGEA4, MAP1LC3B, MAP2K1, MAP2K3, MARCHF4, MAX, MED10, MET, MGAT5, MICAL2, MIMS1, MRTO4, MYBBP1A, MYC, MYH15, NAA15,
NAMPT, NAT9, NAV3, NFKB2, NFKBIB, NFKBIE, NIFK, NME1, NOC2L, NOC3L, NOL6, NOLC1, NOP10, NOP16, NOP2, NOP56, NR1D1, NRG1, NRIP3, NSMF, NSUN2, NUCLEOLIN, ODC1, OSBP2, OSGIN1,
PA2G4, PABPC4, PALD1, PALM2AKAP2, PANX1, PCSK5, PDCD11, PDE4DIP, PEA15, PES1, PITHD1, PLEKHB2, PLEKHM1, PNO1, PNP, POLR1B, POLR3A, PPIF, PPP1R15A, PPP1R18, PPRC1, PSMD12, PSMD2, PTRH2, PVR,
RAB7A, RBM19, RELB, RIMS2, RNF6, RPF2, RPLP0P2, RRP12, RRP15, RRP7A, RRP9, RSL1D1, RTN4, S100A16, SACK1G, SBDS, SDC4, SEMA7A, SERPINE1, SETX, SH2B3, SH2D5, SHMT2, SLAMF7, SLC39A14,
SLC3A2, SLC43A3, SLC5A6, SLC7A1, SMG5, SNAPC1, SNAPC4, SPHK1, SRPRB, SRXN1, SSR3, STX3, SYNE1, SYTL3, TAP2, TARS1, TFRC, TIMM44, TM4SF19, TNFAIP3, TNFRSF9, TOMM34, TPD52L2, TRIB3, TRIML2,
TRMT10C, TRMT6, TRPV3, TSR1, TUFT1, UPP1, URB1, USP36, UTP20, UTP3, UTP4, VARS1, WARS1, WDR3, WDR43, WDR77, WWC1, XPO6, YARS1, YRDC, ZC3H12A, ZNF542P, ZNF622, ZNF697, ZNF778

Down-regulated or lower (250):
ABLIM1, ADD3, ADGRL3, AHNAK2, ALDH6A1, ALDH7A1, AMIGO2, AMOT, ANXA2, AR, ARHGAP28, ARHGEF17, ARL4C, ARPIN, ATF7IP, ATP2B4, BHLHE41, BICC1, BMPR2, BNIP3L, C1RL, CADM3, CALD1, CBX5, CCDC80,
CCNG2, CDC25B, CDC42EP3, CDC42EP4, CDH2, CDK14, CDKN2C, CELSR2, CENPF, CHD3, CHD6, CHST6, CILK1, CIT, CKAP4, CLSTN3, CNP, CNTRL, COL11A1, COL1A1, COL3A1, COL4A1, COL4A2, COL5A1, COL5A2,
CPS1, CTDSP1, CTDSP2, CTNND1, CTSV, CTSZ, CXCL14, CYTH3, DAG1, DCBLD1, DDR1, DDR2, DENND2B, DKK3, DOCK1, DPYSL2, DPYSL3, EDIL3, EFEMP1, ENC1, ERBB2, ETV6, FADS1, FADS2, FAM111A,
FAM168A, FBLN1, FBN1, FOXN3, FSTL1, FXYD6, GALNT16, GALNT2, GANAB, GASK1B, GLG1, GLI2, GLI3, GNAS, GPC4, GPR162, GSDME, H2AZ2, H6PD, HAPLN1, HEG1, HMGN2, IGF1R, IGFBP5, IGSF3,
IQGAP3, ITGB1, ITGB8, ITM2B, ITM2C, JPH3, JPH4, KAT6B, KIF20A, KLHL5, L1CAM, LAMB2, LBH, LDLRAD4, LGALS3BP, LIMCH1, LMCD1, LMNB1, LMO7, LOXL1, LOXL2, LOXL4, LRIG3, LRP1, LRRN1,
LTBP1, MAGED1, MAGED2, MBTPS1, MCM6, MKI67, MMP2, MN1, MOV10, MOXD1, MRC2, MTCL2, MTURN, MTUS1, MYH10, MYL6, MYRF, NCAM1, NCAPD2, NEDD9, NEURL1B, NFATC4, NIPSNAP1, NLGN2, NME4,
NNMT, NOTCH3, NOVA2, NPC2, NPTXR, NQO1, NREP, NTM, NUAK1, NUCKS1, NUP210, NUSAP1, NYNRIN, OLFML3, OSBPL10, PALLD, PAM, PBX1, PCOLCE, PCYOX1, PDGFRA, PDIA4, PHLDB1, PLCE1, PMEPA1,
PRICKLE1, PRKCA, PSD3, PSME1, PTCH1, PTK7, PXDN, RAB11FIP4, RAD21, RBL2, RIMS3, RNF213, RNF217, RNF24, ROR1, RUNX1, SAPCD2, SCARA3, SCARB2, SDC3, SDK1, SEMA3E, SEMA6B, SERPINA1, SERPINF1,
SERPING1, SESN3, SH3BP5, SHROOM3, SLC26A2, SLC2A12, SLC35E2B, SMOC1, SORT1, SOX6, SPAG5, SPARC, SPTBN1, SREBF2, SSC4D, STMN1, SUN2, SYNE2, SYNPO, TCAF1, TCF4, TENM2, TGFB2, THBS1, THRA,
TIMELESS, TIMP2, TMEM106C, TMSB4X, TNRC6B, TNS3, TOP2A, TOP2B, TP53I3, TPM1, TRIB2, TRPS1, TSC22D1, TTC3, TUBA1A, UACA, UGP2, USP13, VASH1, ZMIZ1, ZMYM3, ZNF608, ZNF618, ZSCAN31, ZYG11B
